EEF2
Homo sapiens, Harmonizome dataset LINCS L1000 CMAP CRISPR Knockout Consensus Signatures

eukaryotic translation elongation factor 2. This gene encodes a member of the GTP-binding translation elongation factor family. This protein is an essential factor for protein synthesis. It promotes the GTP-dependent translocation of the nascent protein chain from the A-site to the P-site of the ribosome. This protein is completely inactivated by EF-2 kinase phosporylation. [provided by RefSeq, Jul 2008] (NCBI Entrez Gene Database, 1938)

Link: https://ncbi.nlm.nih.gov/gene/1938
Set type: gene perturbation
Association: gene-gene associations by differential expression of gene A following perturbation of gene B
Measurement: gene expression by L1000 assay

Increased expression (250):
AREG, PHLDA1, GPRC5A, FERMT1, LPXN, CCNA2, CDC42EP3, IRS1, ZFPM2, NT5E, DDIT3, ODC1, PDGFC, PCNA, HMBS, CTNNAL1, CHEK1, PLEK2, FCGBP, PALLD, SDC2, SCD5, EREG, PCP4, HEATR1,
RGCC, SCEL, XPO7, AMOTL2, ADK, OPHN1, MAMLD1, RRS1, COG2, BAG2, MRPS16, NREP, ARHGAP29, TREM1, PLCB1, IMPDH2, CYP1A1, EMX2, RMND1, MMP12, CTPS1, ZNF185, ALOX5AP, DES, COMMD10,
PTPRO, GREM1, TMEM158, PPP3CB, TNS3, TSHR, CADM1, IFT57, LRP4, PTBP2, TP53I3, NOC3L, MYBL1, FAM216A, RAB11FIP2, PODXL, KLK10, TRMT13, PLN, MAL, NUP37, THOC7, RIOX2, TSPAN4, RHOA,
DIPK1A, DMAC2L, SDHD, SLC2A1, SLCO4A1, STON1, NKX2-1, NUDT11, ME2, OSR2, PDE8B, RAMP1, B4GALT6, TIMM9, THYN1, SERPINB8, COPS6, MYOF, NIPSNAP2, S100A9, SLC25A37, VSNL1, HSD11B2, ESR1, DMBT1,
NME1, UTP6, NVL, ZMIZ1, RIN2, UST, WDR3, AGTR1, AASDHPPT, PAAF1, SNCAIP, DAAM1, MAGEA3, HSD17B8, BNC2, PNMA8A, ACD, CDC20, COL6A3, LAMC2, CPNE1, RNH1, ACOT9, CSTF2, TBC1D1,
NLE1, ALDH1A2, AXL, LAMP5, KLK11, EXOSC7, KCNN4, DPAGT1, SCAND1, APOLD1, U2SURP, PEX2, PLAU, MYH10, NCF2, TNC, AK2, PAICS, HEG1, GLIPR1, FIS1, DDX21, DDAH1, NMD3, DDX50,
DNAJC6, ZNF239, GPM6A, MRPL3, HMGB2, TRPC1, ADSL, GNG4, EPHB2, EPS8, GART, ZW10, STC1, PHOX2B, THBS1, ADORA2B, SFTPB, IVNS1ABP, L1CAM, NBEA, MRPL12, DUSP5, SLC43A3, KCNN3, PDHB,
BCL2A1, CD1B, DENND2D, MOXD1, SPRY2, AOPEP, STMN2, FOCAD, CDH17, WT1, CTSC, XRCC5, LYRM1, RNF43, THG1L, SHB, CDCP1, VEZF1, MRPL33, C1QBP, DENND1A, FEZ1, RAB25, IGF2BP3, UQCRC2,
SULF1, DPM3, RRP15, SERPINA1, TCTN2, EDNRA, ENC1, HACD1, DET1, CLIC5, EIF3I, LSM6, COL5A1, PDZRN3, TKTL1, SMARCA5, POLR1E, MNAT1, MLLT3, BRD7, EGFR, ATIC, SNAPC1, FLNA, SPA17,
HCCS, SRP72, NECTIN3, GEMIN6, FUT9, MEFV, MRPL24, SINHCAF, CD86, PXMP2, SNRPD1, ATP10B, SPATS2L, VEGFC, CCN2, MRPL39, RUVBL1, SUCLG2, NLRP3, ANXA3, FOSL1, AMIGO2, RARS1, SLC12A2, MUC5B

Decreased expression (248):
SCD, TUBB2A, ASNS, GABRP, HMG20B, PRKAR2B, CXCL14, NUPR1, PHGDH, LTF, JCHAIN, PSAT1, GNA11, CHAC1, KRT5, CXCL13, CA2, NQO2, ST6GALNAC2, EIF5, CCL19, HERPUD1, TNFSF10, VTCN1, CD36,
KRT14, TSPO, FABP4, TPD52, RARRES1, DDIT4, MSMO1, CHI3L1, NR2F6, S100P, APOD, VCAM1, RUNX3, INSIG1, ALDH1A1, TSPAN13, CALR, PROM1, CSF2RB, GDF15, MKNK2, FTH1, SQLE, AZGP1, TCEAL9,
HMGCS1, SLC6A8, DHCR7, SYNM, IDH1, HSPA2, AKR1C2, GRN, TSPYL5, GALNT11, SCPEP1, CALML5, ELF5, NTS, IDI1, ABCA8, LAMP3, IMPA2, C1S, XPOT, SRD5A1, YPEL5, LGALS2, EIF2AK3, BRD4,
ANPEP, MEOX2, CX3CL1, XBP1, PDZK1IP1, TNFAIP6, CXCL9, CNN3, IDO1, PRKCB, SORBS2, GALNT1, MYBPC1, TNFAIP2, HMOX1, QPCT, EPHX1, CHP1, GPNMB, HECA, SLC12A7, FABP7, ABLIM1, SGK1, MAGED1,
NSDHL, BEX3, SST, VAV3, MLLT11, RAB8A, HOXC6, MSX1, HPGD, MFAP3L, SSR4, GCH1, NPC2, CSTA, ANXA4, UBR7, TXNDC9, TUBA1A, LSS, GPC3, LAPTM4B, GRB10, IL6R, FOXC1, DHDDS,
SOD2, SARAF, PKD1P1, FCGRT, WIPI1, MMP7, PDIA3, CRYAB, GABARAPL1, ELOVL5, ABHD3, CXCR4, VLDLR, NEU1, SELENOP, CCNE1, MEX3D, OAT, SLC27A3, CPA3, EGFL6, ARHGEF6, TMEM41B, LDLR, EEIG1,
NUSAP1, CYP51A1, SLC2A6, PIR, MAPK1IP1L, ADRA2A, JTB, WSB2, NPIPA1, ATF4, ELAPOR1, ST6GAL1, GNAS, ZNF512B, RRAGC, MINK1, NFE2L1, SH2B3, WASL, DEFB1, CEBPG, BAD, AARS1, DEPP1, JUND,
SORBS3, RAPSN, PLEKHF1, RNF130, DNMT3B, ATP9A, CSNK1G2, SLC7A11, CD52, PXDN, C1orf115, SEL1L, SIRPA, MSRB1, MREG, HTATIP2, GLRX, PLXND1, CDIPT, KLF2, UGDH, PMM2, CTH, NIBAN1, SLC33A1,
SOWAHC, AKAP7, PLA1A, SPINK1, TARP, TCTA, ARG2, DHCR24, CLC, IFI6, TRIB3, IFRD1, RNF103, HOXC10, G6PD, BRD2, SERPINE2, KRT19, TOM1L1, ATMIN, RAB13, AACS, SEPHS2, FAM30A, CYBB,
IER2, GARS1, CBS, IL32, POLR2I, UAP1, CCPG1, AKR1C1, ABHD6, DNAJA3, MIA, NKX2-2, SLAMF7, GPM6B, FDPS, ATP6AP1, SPINT2, ACSL3, BTBD3, LIN37, DDA1, KLHDC10, TNFAIP3
